# RIMS3

Organism: Homo sapiens
Source: CM4AI KOLF21J CRISPRi Gene Perturbation Atlas, Harmonizome

Up-regulated genes (270):
CSF1R, KCNE1, TCN1, LRRC66, HFE, CIMIP5, NRG2, ABCA13, MAJIN, SMAD7, CER1, RASSF6, SPATA2, ITIH6, CORO6, MFAP5, MBTPS1, EBI3, SLC22A16, ZFYVE16, IMPG1, KISS1R, ZNF492, SPP2, SLC22A14,
SUCLG2, PAXBP1, ASAH2, MAGEB17, LGR5, C9orf152, IL6, PRICKLE4, GPR107, GJB4, TAS2R8, MSH6, PRSS22, TBX10, FAM177B, USP34, KLHL41, CHST12, GABRA4, C1orf146, TMEM182, OR6F1, DUOXA1, SPON2, DAPL1,
PLEKHS1, PLA2G2C, AMOTL1, GNAT3, PLCZ1, PCDHB6, LYVE1, ZNF398, TRIM74, GABRR1, ZMAT4, NCR1, HNRNPR, THEM5, OR2Z1, SOX18, PCDHA7, ZBED1, VCX3A, LRIT3, PAX6, MISFA, PRR20G, CD79A, SERTM2,
ATAD2, NXPE1, ELMO2, TENT5D, SLC25A34, RANBP3L, DEF8, CYP4B1, EPHA10, AGTR1, SHCBP1L, GOLGA8Q, PTGS2, FHIP2B, TRPM1, ARMCX5-GPRASP2, CBLB, NCMAP, CYS1, MS4A15, NUGGC, SPDYE9, IFIT3, PYHIN1, TEKTL1,
ZNF184, APOL6, LMAN2, GARIN6, TRIM77, GSTT2B, SPDYC, MED12, HBA1, GOLGA8M, ANXA2R, DEFB107B, FOXA2, NHLRC4, GPR50, HTR6, PLIN1, ZC3H11D, NRROS, CACNG2, MBLAC1, SLC28A1, TTLL13, IFIT2, PPP1R3G,
ARID1B, SLC2A7, TMEM184A, RSPH10B2, IFT22, GPD1, STARD6, KLK11, GJC2, DNAAF6, ASIC2, POPDC2, TM4SF5, CD96, CYYR1, GULP1, BTBD16, TMEM176B, CAPSL, PNMA8C, DMRTB1, CYP27B1, TMEM212, ASCL3, SULT1A3,
TMIGD3, PVALEF, LAPTM5, VIT, ITPA, ESRP1, FGF17, GATAD2A, HRH4, ERVW-1, TBC1D28, B3GNT8, ANGPTL5, TDRD10, CAMK2A, ALPG, SMIM45, RBM26, CITED1, GIMAP4, CSF3R, GOLGA6B, ERICH6B, FGD1, SDSL,
ITGB7, SULT1B1, SLC2A5, FHL1, CD53, ASDURF, ERFL, CABP5, RNF24, LBHD2, SSX5, LMNTD2, MOV10L1, LDHA, CCN3, CST4, ADAT3, OVOL3, FAM181B, NXPE2, TUBA3D, TRHR, SLC30A5, NTF4, C11orf87,
CAPN14, MEIS1, CATSPERT, FABP12, A3GALT2, SLA, CNTN6, RS1, LYZL1, FA2H, AEBP2, SDR42E2, SLC5A11, GBP4, APOBEC3H, HNF4G, ISLR2, RAD51B, ANO5, FSIP2, LY6L, ASPNAT, SLC9C2, KLHL30, ATF4,
PCDHGB4, NT5DC4, PGAM4, FAM228A, MAS1, PCDH20, POTEF, CFAP161, C14orf180, POTEE, TUBA8, OR5A2, TMEM225, FOLR2, KCNJ9, KLK5, SCN10A, CYP2A6, BPIFC, FBP2, ALG11, PIPOX, NARS2, OR51B2, TUBA3E,
ATP1A4, LOC122319696, EDN1, PPBP, HHIPL2, SLCO2B1, MTNR1B, KLHDC1, MUCL3, GLRA1, STX1A, ANOS1, HS3ST3A1, WDR89, HSD3B2, CD27, LMAN1L, TBX22, LRRC63, FIMP1
